# Diphenhydramine_CHP-212

Organism: Homo sapiens
Source: Harmonizome dataset Tahoe Therapeutics Tahoe 100M Perturbation Atlas
Set type: drug perturbation
Association: gene-drug perturbation associations by differential expression of gene following drug perturbation
Measurement: gene expression by RNA-seq

Diphenhydramine perturbation in CHP-212 cell line (Tahoe Therapeutics)

Increased expression (100):
- AKAP12 (A-kinase anchoring protein 12)
- DDX1 (DEAD-box helicase 1)
- PTPRD (protein tyrosine phosphatase receptor type D)
- NRG1 (neuregulin 1)
- HSP90AB1 (heat shock protein 90 alpha family class B member 1)
- MEIS2 (Meis homeobox 2)
- LSAMP (limbic system associated membrane protein)
- CDH10 (cadherin 10)
- NALF1 (NALCN channel auxiliary factor 1)
- GBE1 (1,4-alpha-glucan branching enzyme 1)
- TRIB2 (tribbles pseudokinase 2)
- FAM13A (family with sequence similarity 13 member A)
- RNF213 (ring finger protein 213)
- DST (dystonin)
- SPTBN1 (spectrin beta, non-erythrocytic 1)
- GULP1 (GULP PTB domain containing engulfment adaptor 1)
- LIMCH1 (LIM and calponin homology domains 1)
- FMN1 (formin 1)
- SOS1 (SOS Ras/Rac guanine nucleotide exchange factor 1)
- UBR5 (ubiquitin protein ligase E3 component n-recognin 5)
- MAP1B (microtubule associated protein 1B)
- MYCN (MYCN proto-oncogene, bHLH transcription factor)
- PCDH9 (protocadherin 9)
- DPH6 (diphthamine biosynthesis 6)
- STAT1 (signal transducer and activator of transcription 1)
- TRIO (trio Rho guanine nucleotide exchange factor)
- LRFN5 (leucine rich repeat and fibronectin type III domain containing 5)
- NREP (neuronal regeneration related protein)
- ERRFI1 (ERBB receptor feedback inhibitor 1)
- CENPF (centromere protein F)
- NPM1 (nucleophosmin 1)
- LINGO2 (leucine rich repeat and Ig domain containing 2)
- ASPH (aspartate beta-hydroxylase)
- PLOD2 (procollagen-lysine,2-oxoglutarate 5-dioxygenase 2)
- MEF2A (myocyte enhancer factor 2A)
- ATP2B4 (ATPase plasma membrane Ca2+ transporting 4)
- SYT1 (synaptotagmin 1)
- PSD3 (pleckstrin and Sec7 domain containing 3)
- RAD51B (RAD51 paralog B)
- ZNF292 (zinc finger protein 292)
- EEF2 (eukaryotic translation elongation factor 2)
- MACF1 (microtubule actin crosslinking factor 1)
- RGS4 (regulator of G protein signaling 4)
- SRRM2 (serine/arginine repetitive matrix 2)
- SLITRK6 (SLIT and NTRK like family member 6)
- NCAM2 (neural cell adhesion molecule 2)
- COL3A1 (collagen type III alpha 1 chain)
- HSPA8 (heat shock protein family A (Hsp70) member 8)
- PDE4D (phosphodiesterase 4D)
- TOP2A (DNA topoisomerase II alpha)
- PCBP2 (poly(rC) binding protein 2)
- PTPRM (protein tyrosine phosphatase receptor type M)
- SLC6A6 (solute carrier family 6 member 6)
- IFI16 (interferon gamma inducible protein 16)
- LPIN1 (lipin 1)
- ANTXR1 (ANTXR cell adhesion molecule 1)
- RBMS3 (RNA binding motif single stranded interacting protein 3)
- CTSB (cathepsin B)
- HNRNPA2B1 (heterogeneous nuclear ribonucleoprotein A2/B1)
- ZMIZ1 (zinc finger MIZ-type containing 1)
- KLHL13 (kelch like family member 13)
- ANGPT1 (angiopoietin 1)
- EXOC4 (exocyst complex component 4)
- DNAJC5 (DnaJ heat shock protein family (Hsp40) member C5)
- HNRNPU (heterogeneous nuclear ribonucleoprotein U)
- DYNC2H1 (dynein cytoplasmic 2 heavy chain 1)
- ARHGAP9 (Rho GTPase activating protein 9)
- ST6GALNAC3 (ST6 N-acetylgalactosaminide alpha-2,6-sialyltransferase 3)
- DNM3 (dynamin 3)
- BICD1 (BICD cargo adaptor 1)
- ADAR (adenosine deaminase RNA specific)
- ENO1 (enolase 1)
- PRKCA (protein kinase C alpha)
- VEGFA (vascular endothelial growth factor A)
- UNC5C (unc-5 netrin receptor C)
- DYNC1H1 (dynein cytoplasmic 1 heavy chain 1)
- AHR (aryl hydrocarbon receptor)
- MYH9 (myosin heavy chain 9)
- GLI3 (GLI family zinc finger 3)
- SET (SET nuclear proto-oncogene)
- PLCB1 (phospholipase C beta 1)
- FRMD6 (FERM domain containing 6)
- NFE2L1 (NFE2 like bZIP transcription factor 1)
- RBPJ (recombination signal binding protein for immunoglobulin kappa J region)
- IGFBP3 (insulin like growth factor binding protein 3)
- PRKCE (protein kinase C epsilon)
- DNMBP (dynamin binding protein)
- SDK1 (sidekick cell adhesion molecule 1)
- MSI2 (musashi RNA binding protein 2)
- ZBTB20 (zinc finger and BTB domain containing 20)
- MYO6 (myosin VI)
- IGF2BP3 (insulin like growth factor 2 mRNA binding protein 3)
- RALYL (RALY RNA binding protein like)
- ADGRG6 (adhesion G protein-coupled receptor G6)
- FTH1 (ferritin heavy chain 1)
- ZFP36L1 (ZFP36 like 1 zinc finger CCCH-type)
- SLFN5 (schlafen family member 5)
- AUTS2 (activator of transcription and developmental regulator AUTS2)
- SP100 (SP100 nuclear body protein)
- SCG2 (secretogranin II)

Decreased expression (100):
GAPDH IGF2 ACTG1 VCL RPL38 RPL34 RPL35A RPL19 TPT1 RPLP1 RPL23 PTMA RPS24 ZSWIM6 MED13 CNOT1 TMSB10 GLCCI1 FNDC3A PLEKHA5 RPS6 POTEF RPS11 ARID4B EGR1
GLG1 RPS23 P4HB RPS25 RPS19 TIMP2 FTL ZFAND3 IARS1 RPL28 TPST1 RPL36 RPL32 SIK2 ARID5B PHIP WSB1 ZNF207 GARS1 PPP1R15B PHLDA1 SLC38A2 GNAS ANKHD1 S100A9
RPL31 USP36 PPM1D PABPC1 GPATCH8 SRP54 USP3 HSPA5 FOXK2 HNRNPC UBAP2 RPS13 RPS21 RPS15 TAOK1 CARD16 MON2 RPS29 NUFIP2 OLA1 NOP58 MARK3 UBE2R2 RPLP0 ACBD3
RPS10 CDK13 RPS16 GPC5 CLTC KMT2E COPB2 LMNA TBCA RPL7 CD55 RAB3GAP1 UFM1 PLAT ANKRD10 RBM25 NPEPPS SEC31A INTS6 RAP1B ZCCHC7 ACSL3 IER3 RAB1A GOLGA4
